Piracetam-2500 mg/kg in CMC-Rat-Brain-5d
Rattus norvegicus, Enrichr library DrugMatrix

Set type: genes differentially expressed in rat or human cells and tissues after a compound
Resource: https://ntp.niehs.nih.gov/drugmatrix/

Up-regulated or higher (325):
Abca2, Abcc1, Abi1, Acsl3, Acsl4, Acta2, Adhfe1, Auh, Alas1, Aldoc, Ankrd13c, Apc, Apod, Aqp4, Araf, Arf4, Arf5, Arhgap11a, Arid2, Arl5a, Armc8, Armcx2, Atad1, Atosa, Atp1a2,
Atp1a3, Atp2b1, Atp5mc1, Atp5mc2, Atp5mc3, Atp6v1a, Bcas1, C17h6orf62-ps1, C1qbp, Ca2, Cacna2d1, Cacna2d3, Calm3, Camk1, Canx, Ccdc12, Ccdc136, Ccdc47, Cd28, Cdip1, Cdv3l1, Cept1, Cert1, Cfl1, Chgb,
Chtopl1, Ckap5, Cldn11, Clk3, Cltc, Clu, Cnp, Comt, Coq9, Cox5a, Cspg5, Csrp1, Ctss, Cwc22, Cx3cl1, Cycs, Dab2ip, Ddx27, Dennd5a, Dlat, Dnaaf9, Dpysl4, Dusp7, Dync1i1, Dync1i2,
Ece1, Eif5b-ps1, Etnk1, Fabp7, Faim2, Fbxo2, Fbxw11, Fem1b, Fez1, Fkbp1a, Fkrp, Fth1, G3bp2, Gabbr1, Gabrb2, Gabrb3, Gap43, Gda, Gdi2, Git1, Gja1, Glcci1, Glod5, Gls2, Gnai1,
Gnao1, Gpm6b, Gpr21, Gprc5b, Gria2, Grm3, Grm5, Gstm1, Gstp1, Hadhb, Hcrt, Hipk1, Hmga2, Hmgcs1, Hnrnpa1, Hnrnpk, Hnrnpm, Hp1bp3, Hpca, Hpcal4, Hprt1, Hr, Hspa13, Hspa5, Hspe1,
Htr2c, Htr4, Iars1, Igfbp5, Igsf11, Ik, Impact, Inpp4a, Inpp5f, Insig2, Irf2bpl, Itih3, Itm2c, Kalrn, Kcnab1, Kcnb1, Kcnk3, Kif21a, Klc1, Klhl7, L1cam, Ldhal1, Ldhb, Lin7b, LOC690109,
Macroh2a1, Mag, Mal2, Map1a, Map2k1, Map3k12, Map4k3, Mapk1, Marchf6, Mast3, Mast4, Mbp, Mfn2, Mobp, Mrps31, Msmo1, Mtmr6, Myh9, Ncald, Ndel1, Ndfip1, Ndrg4, Ndufa5, Nedd4, Nek7,
Nfib, Nipsnap1, Npm1, Nptn, Npy, Nrbp2, Nsf, Nup153, Nus1, Ogt, Opcml, Pabir1, Pde10a, Pdpk1, Pecr, Peds1, Penk, Pfkm, Pgam1, Pgk1, Pgm2l1, Pgrmc1, Pi4ka, Pianp, Plcb1,
Plekha1, Plekhb2, Ppm1a, Ppm1b, Ppp1cb, Ppp1cc, Ppp1r1b, Ppp1r9b, Ppp2ca, Ppp2cb, Ppp2r1b, Ppp2r5e, Ppp3cb, Ppp3r1, Prps1, Psma1, Psma5, Rab11a, Rab11b, Rab2b, Rab5a, Rab6a, Rab6b, Rap1gap, Rapgef4,
Rbm10, Rbm39, Rcan2, Rgs4, Rheb, Rnasek, Rnf112, Rnf26, Rnf5, Rpl10, Rpl39, Rps11, Rpsa, Rtn1, Rtn4, S100b, Scd2, Scg5, Scn1a, Scn1b, Scp2, Sec11a, Selenop, Selenow, Sema6d,
Serpini1, Sh3gl2, Shank3, Slain2, Slc12a2, Slc12a5, Slc25a3, Slc30a4, Slc38a2, Slc6a1, Slc6a15, Slc9a6, Sltm, Slu7, Smad5, Smim48, Smim7, Snap91, Sncb, Snrnp27, Snrpel1, Snw1, Sod2, Spag9, Sparc,
Spred2, Sptbn1, Srp72, Srsf11, Srsf5, Stmn1, Strn4, Sulf2, Sult4a1, Sv2b, Syt11, Syt4, Tbce, Tgoln2, Thada, Thap12, Thra, Tjp1, Tmed2, Tmem178a, Tmem223, Tp53i11, Tpp2, Trappc2, Trim2,
Trim32, Tsc22d1, Tspyl4, Ttc19, Ttyh3, Tuba1b, Txn1, Txnip, Ube2b, Ubqln1, Uso1, Usp14, Vapa, Vdac3, Vsnl1, Wbp2, Wdr13, Wdr18, Yaf2, Ywhah, Zfp180, Zfp280d, Zfp36l1, Zfp91, Zwint

Down-regulated or lower (275):
Abtb2, Actr10, Adora3, Akap17a, Akr1a1, Alkbh3, Amfr, Anapc11, Anapc5, Ank2, Ankmy2, Ankrd10, Anp32e, Apoe, Apoo, Arhgap21, Arl2bp, Arl6ip5, Atp1b1, Atp5f1a, Atp5f1c, Atp6ap2, Atp6v0b, Atp6v0e2, Atp6v1c1,
B3galnt1, Babam2, Bach1, Banf1, Bhlhe41, Bnip3l, Brpf1, Btbd1, Bud31, C18h18orf32, C1galt1c1, Cabp1, Calm2, Camk2b, Camk2n1, Cbln1, Cbx6, Chd7, Chmp5, Chst2, Ciao2b, Cldnd1, Clk4, Cnrip1, Cops4,
Cops6, Cops9, Cox14, Cox7a2l, Cox7b, Cryab, Crym, Ctsf, Cxxc5, Dbndd2, Dcaf5, Ddn, Dgcr6, Dynlt3, Eef1b2, Eef1g, Eif3g, Eif4a1, Eif4g2, Elavl3, Elfn2, Emc10, Emc2, Entrep3, Epn2,
Exosc5, Fam107a, Fam120a, Fam98a, Fbxo11, Fcf1, Fcna, Fos, Gadd45gip1, Gars1, Gbe1, Get4, Glrx3, Glul, Gng13, Gnpat, Golga7, Gpcpd1, Gpm6a, Gpx8, H1f0, Habp4, Hbs1l, Hdgfl2, Hmgn3,
Hsbp1, Hspb6, Ibsp, Il16, Ipo13, Itga7, Kgd4, Kifap3, Klf7, Kmt2b, L3mbtl2, Lamp1, Lamtor4, Laptm4b, Map1b, Mapk8ip1, Marcks, Mat2b, Meg3, Mettl3, Mgat3, Micos10, Mmd2, Mmp14, Mpp1,
Mrpl16, Mrpl27, Mrpl28, Mrpl30, Mrpl41, Mrpl42, Mrps33, Mrps35, Naa60, Ncdn, Ndrg1, Ndufa3, Ndufb11, Ndufb5, Ndufb7, Ndufb8, Ndufs2, Ndufs7, Nek9, Neurod1, Ngrn, Nisch, Nit1, Nlgn2, Nme2,
Nrep, Nudt3, Otud4, Pacc1, Pan3, Park7, Pcbp4, Pccb, Pcsk1n, Pde4dip, Pfdn1, Pgbd5, Pgls, Phb2, Phldb1, Phpt1, Phyhip, Pip4p1, Pitpnb, Pkig, Plcg1, Plpp3, Pmvk, Polr2i, Ppp3ca,
Prdx1, Prickle1, Prph, Prrt1, Psma6, Psmb7, Psmd13, Psmd4, Ptdss1, Ptgds, Plp1, Ptpn11, Pts, Puf60, Purg, Rad23b, Raly, Ran, Rbis, Rbm4b, Reln, Retsat, Rexo2, RGD1561181, RGD1563521,
Rgs2, Rnase4, Rnf10, Rpl12, Rpl21, Rpl23, Rpl29, Rpl32, Rpl6, Rps10, Rps15, Rps17, Rps19, Rps20, Rps3a, Rps8, S100a13, S100a16, Samm50, Sar1b, Sars1, Sdhb, Selenof, Selenom, Septin4,
Sert1, Sf3b2, Sh3bgrl3, Smap2, Sms, Son, Sparcl1, Spsb1, Srrm2, Stag1, Stim2, Stmn2, Strip1, Stx1b, Sugp2, Tacr1, Tbca, Tcf4, Tcp1, Thpol1, Tigar, Timm10, Timm13, Tle5, Tmcc2,
Tmem14c, Tmem38a, Tmem59l, Tmem80, Tprg1l, Trim3, Tspan3, Ttyh1, Tubb4b, Txndc15, Tyro3, Uba2, Ubl3, Uqcc2, Uqcrh, Vdac2, Washc2c, Wbp1l, Wdr83os, Wscd1, Yipf5, Ythdf1, Ywhag, Zc3h15-ps3, Zfand6
